Organism: Homo sapiens
Source: Enrichr library RNAseq Automatic GEO Signatures Human
Set type: genes differentially expressed between conditions of a GEO RNA-seq study

Up-regulated or higher (249):
ABL2, ABLIM3, AFDN, AHR, ALPK2, AMIGO2, ANK2, AOX1, APLF, APOL6, ARFGEF3, ARHGAP29, ARHGAP42, ARHGEF28, ARL2-SNX15, ASNS, ATF3, ATF4, ATXN1, BACH1, BICC1, BIRC3, BLTP3A, BMAL1, BMF,
BMP2K, C5orf46, CARS1, CCDC50, CCDC71L, CCDC82, CD163L1, CD44, CDC42EP3, CDCP1, CDH2, CDK6, CEBPG, CEMIP, CLCN5, CLDN1, CLIC4, CMKLR2, CNTN5, CPE, CREB5, CREBRF, CRYBG1, CSF2RA, CTC-422A18.2,
CTH, CTSS, CXCL2, CXCL8, CYLD, CYP1B1, DDIT3, DDR2, DISC1, DMBT1, DNAH5, DSC3, DSE, DST, DUSP4, DUSP6, EDN1, EFNA5, EML5, ENC1, EPS8, ERRFI1, ETS1, ETV5, F13A1,
F2R, F2RL2, F3, FBN1, FGF2, FLG, FN1, FOXO3, FRMD6, FRY, FST, FSTL1, GAD1, GADD45A, GARS1, GDF15, GLIPR1, GPR176, GPRC5B, GRB10, GRPEL2, GUCY1A2, H1-0, HCN4, HDAC9,
HEG1, HHAT, HMGA2, HRK, HYCC1, IGFBP7, IL24, IL6, IL6ST, IL7R, INHBA, INHBE, JAG1, KCTD12, KLF4, KLF6, KLF7, KLHL24, KLHL5, LARP6, LHFPL2, LHFPL6, LIPG, LMO4, LOX,
LRATD2, LRRC49, LURAP1L, MAMDC2, MAOA, MAP1B, MARCKS, MB21D2, MGAT4A, MICAL2, MTHFD2, MYLK, NECTIN3, NFKBIZ, NIBAN1, NKX3-1, NPNT, NR1D2, NT5E, NTN4, NUAK1, OCLN, OGFRL1, OPTN, PAG1,
PALM2AKAP2, PAPPA, PARD3B, PDCD1LG2, PDE5A, PDGFC, PDP1, PEA15, PHLDA1, PHLDB2, PLAG1, PLAU, PMAIP1, POPDC3, PPP1R14C, PPP1R15A, PRICKLE1, PSAT1, PTGER4, PTPRM, PZP2P, RAB32, RAI14, RBMS3, RIGI,
RND3, RNF144B, RNF43, ROR1, ROS1, RP11-495P10.9, RPL23AP84, RUNX2, SAA1, SAA2, SAMD12, SCUBE1, SEMA3A, SEMA3C, SEMA3D, SERPINE1, SESN2, SGPL1, SLC1A4, SLC22A15, SLC38A2, SLC7A11, SLFN5, SLIT2, SOD2,
SORT1, SPARC, SPRED1, SPRY2, SPRY4, ST6GALNAC5, STC1, STC2, STEAP1, STK39, STX3, SUSD4, SUSD5, SYTL2, TDO2, TGFA, TGFB2, THBS1, TIPARP, TLE4, TLR4, TMEM178B, TMEM40, TMEM86A, TMTC2,
TNC, TNFAIP3, TNFSF18, TPBG, TRIB3, TRPA1, TSPAN5, TTC9, TUBA1A, TUBE1, UACA, UBE2H, UGCG, UGT2B7, UNC13A, VEGFC, XBP1, YPEL5, ZBTB38, ZC3H12C, ZCCHC8, ZDHHC2, ZEB2, ZFP36L1

Down-regulated or lower (250):
FOS EARS2 FZD10 TRIM29 ALDH3A1 TNS1 NCCRP1 CCDC78 PRG4 STS NAV1 IGFBP4 MAGEA2 PALMD CCN5 ABCC2 PDE8B SLC43A2 IL27RA HPDL EPB41L1 CRIP2 VAV3 CRISPLD1 TBC1D3C
RPL7AP34 PLCL2 HPD CD276 SOCS3 SPINT1 SCIN MISP PDE3A OBSL1 HSD17B7 EFHD2 ESRP2 SPATA31F1 KRT12 LGSN FMOD GRAMD4 C5AR2 WNT10B AKR1C2 C4B PPL S100P GLUL
INHA ENO3 KIAA0825 INSIG1 TRIM17 ID3 HSPH1 TRGC1 MYO18A KCNQ1 DTX4 MN1 HSPA8 SFMBT2 TMEM47 TMC5 ROR2 ECEL1 PRRG2 FGL1 UBE2L2 EFNA3 OAS1 ANO2 ZBTB45P2
MYOM2 PDK4 ST14 ANKH HMOX1 HMGB1P5 METRNL MTARC1 BACE2 MLKL ACSF2 NPTX1 NECTIN2 DNAJB1 COL15A1 A2M CMBL TNK1 EFNA1 MAP2K6 SYT12 AKR1C3 RORC NR0B1 HR
PIK3C2B ADAMTS10 DNMBP CPS1 RAB17 FOXN4 TRPS1 CHRNA9 KRT8 CHRND MCF2L SRGN CRABP2 EGLN3 ITIH4 DEXI PHETA2 PKDCC VTN PCDH7 HYAL1 SELENBP1 CDYL2 IGFBP3 ALPI
RHOV C4A DLG3 PTPRU BTN3A2 SSH3 IDH1 USH1C PCSK1 CLU JPT1 ALDH5A1 SLCO1C1 RASSF5 SLC6A6 ALPP RP11-452N17.1 RHBDL1 DNAJC12 SLC22A3 FLVCR2 NR4A3 PRSS56 HGF RDH10
KRT23 CDH5 GLP2R ELF3 CFI PDP2 VPS35L PDE1A UNKL AQP3 LPCAT1 ADGRG6 MAP7 MYBPC2 SORBS2 ABCG2 MCTP1 TINCR RHOB NRP2 TOB1 LMTK1 S100A4 LRP2 BMP2
GALNT2 ITPR1 SESN3 IGSF8 PIP5K1B GYG2 KRT18 MSRB1 FBXO2 RNF182 EEIG2 TSHZ2 INO80B-WBP1 EVA1C FGFR2 PRAME TENT5A KCNK15 FGFR3 SH3BP5 SLITRK4 SLF1 RNLS GATA2 CHST3
PTGS1 CES3 ABCD1 SVOPL CH17-296N19.1 QPRT MUC16 RAB26 TM4SF1 SCARA3 KCNN4 TRAFD1 FGFBP1 ACTG2 RP11-343C2.9 HSPA1B FSTL3 CEBPA NAT10 PLA2G4A ASS1 DDR1 PRSS23 LITAF EMP2
HSPA1A ACTL8 SYNPO STEAP4 P2RY6 COL9A3 PTGES NR2F1 ZC3H12A MYPN FAM234A ADGRG1 CAMKK1 GALNT6 SEMA6D SORBS1 MAOB SLC35E4 MT1E VIPR2 FOXF1 BTN3A3 RAB20 DUSP2 RP11-544M22.13

Gene list: Acetylation Cytidine Messenger Rna GSE102113 1
Study: GSE102113
